# LJP006 HA1E 24H-GSK-1059615-0.37

Organism: Homo sapiens
Source: Enrichr library LINCS L1000 Chem Pert
Set type: genes differentially expressed after treatment with a drug or compound
Resource: https://clue.io/

Up-regulated or higher (60):
TFAP2B, PROM1, GSN, CLDN8, INHBA, COL5A2, SULF1, HOPX, KRT14, TSPAN13, TMSB15A, GABRP, AREG, CHI3L1, MMP9, ITGB5, PALLD, TIMP3, ANGPT1, GADD45B, HCAR3, MYO5C, CCL18, DSP, SFRP4,
KDM5D, NR1H3, CD9, POSTN, LOC100272216, EIF1AY, HSD11B1, KAT6A, LIMK2, CEACAM6, EDN1, MAFF, DDX3Y, SOX4, CTSK, DAPK1, ACTA2, SLC37A4, ARID5B, MAGED1, APOE, CMAHP, RBM6, CRIM1, TCAF1,
PLXND1, SYNE2, KRT18, MACF1, KANK2, DEPP1, PDE4B, S100A8, TPM2, STON1

Down-regulated or lower (44):
- FABP5 (fatty acid binding protein 5)
- PPIF (peptidylprolyl isomerase F)
- SCARB1 (scavenger receptor class B member 1)
- ISG15 (ISG15 ubiquitin like modifier)
- LAPTM4B (lysosomal protein transmembrane 4 beta)
- ASRGL1 (asparaginase and isoaspartyl peptidase 1)
- CALB1 (calbindin 1)
- PSAT1 (phosphoserine aminotransferase 1)
- APOA1 (apolipoprotein A1)
- ROBO1 (roundabout guidance receptor 1)
- CPA3 (carboxypeptidase A3)
- ALDOA (aldolase, fructose-bisphosphate A)
- NR3C1 (nuclear receptor subfamily 3 group C member 1)
- TOR1A (torsin family 1 member A)
- DLK1 (delta like non-canonical Notch ligand 1)
- HMOX1 (heme oxygenase 1)
- PPP1R3C (protein phosphatase 1 regulatory subunit 3C)
- AK4 (adenylate kinase 4)
- DHCR24 (24-dehydrocholesterol reductase)
- TXNDC9 (thioredoxin domain containing 9)
- CPVL (carboxypeptidase vitellogenic like)
- SRPX (sushi repeat containing protein X-linked)
- GPI (glucose-6-phosphate isomerase)
- HIGD1A (HIG1 hypoxia inducible domain family member 1A)
- FAM162A (family with sequence similarity 162 member A)
- INSIG1 (insulin induced gene 1)
- PAX8 (paired box 8)
- SERPINE2 (serpin family E member 2)
- CLU (clusterin)
- DDIT4 (DNA damage inducible transcript 4)
- CXCL14 (C-X-C motif chemokine ligand 14)
- GPC3 (glypican 3)
- CD58 (CD58 molecule)
- APOA2 (apolipoprotein A2)
- TOMM34 (translocase of outer mitochondrial membrane 34)
- CREB1 (cAMP responsive element binding protein 1)
- AGT (angiotensinogen)
- ODC1 (ornithine decarboxylase 1)
- SLC2A1 (solute carrier family 2 member 1)
- PGM1 (phosphoglucomutase 1)
- CDKN2A (cyclin dependent kinase inhibitor 2A)
- STC1 (stanniocalcin 1)
- PTGS1 (prostaglandin-endoperoxide synthase 1)
- BNIP3 (BCL2 interacting protein 3)
